Arbutin_SNU-1
Homo sapiens, Harmonizome dataset Tahoe Therapeutics Tahoe 100M Perturbation Atlas

Arbutin perturbation in SNU-1 cell line (Tahoe Therapeutics)

Set type: drug perturbation
Association: gene-drug perturbation associations by differential expression of gene following drug perturbation
Measurement: gene expression by RNA-seq

Increased expression (100):
- RPL3 (ribosomal protein L3)
- LDHA (lactate dehydrogenase A)
- TMSB4X (thymosin beta 4 X-linked)
- PPP3CA (protein phosphatase 3 catalytic subunit alpha)
- EEF2 (eukaryotic translation elongation factor 2)
- CAMTA1 (calmodulin binding transcription activator 1)
- PDE4B (phosphodiesterase 4B)
- AHNAK (AHNAK nucleoprotein)
- SOX6 (SRY-box transcription factor 6)
- FLNB (filamin B)
- HSP90AB1 (heat shock protein 90 alpha family class B member 1)
- GNPDA1 (glucosamine-6-phosphate deaminase 1)
- EZR (ezrin)
- HNRNPA1 (heterogeneous nuclear ribonucleoprotein A1)
- HNRNPA2B1 (heterogeneous nuclear ribonucleoprotein A2/B1)
- HSPA8 (heat shock protein family A (Hsp70) member 8)
- HSP90B1 (heat shock protein 90 beta family member 1)
- PPP1R15A (protein phosphatase 1 regulatory subunit 15A)
- EIF4A2 (eukaryotic translation initiation factor 4A2)
- CRIM1 (cysteine rich transmembrane BMP regulator 1)
- ERO1A (endoplasmic reticulum oxidoreductase 1 alpha)
- APP (amyloid beta precursor protein)
- HNRNPU (heterogeneous nuclear ribonucleoprotein U)
- RBM39 (RNA binding motif protein 39)
- PLXNA1 (plexin A1)
- EEF1A1 (eukaryotic translation elongation factor 1 alpha 1)
- DSCAM (DS cell adhesion molecule)
- ECT2 (epithelial cell transforming 2)
- HDLBP (high density lipoprotein binding protein)
- HNRNPA3 (heterogeneous nuclear ribonucleoprotein A3)
- MKI67 (marker of proliferation Ki-67)
- SPTAN1 (spectrin alpha, non-erythrocytic 1)
- PRPF38B (pre-mRNA processing factor 38B)
- SRRM2 (serine/arginine repetitive matrix 2)
- LOXL3 (lysyl oxidase like 3)
- TJP1 (tight junction protein 1)
- XPO1 (exportin 1)
- RPL4 (ribosomal protein L4)
- SET (SET nuclear proto-oncogene)
- PDGFC (platelet derived growth factor C)
- APLP2 (amyloid beta precursor like protein 2)
- BMP10 (bone morphogenetic protein 10)
- ANKRD36 (ankyrin repeat domain 36)
- PGK1 (phosphoglycerate kinase 1)
- UBC (ubiquitin C)
- AGAP1 (ArfGAP with GTPase domain, ankyrin repeat and PH domain 1)
- PCBP2 (poly(rC) binding protein 2)
- KDM3A (lysine demethylase 3A)
- HIVEP2 (HIVEP zinc finger 2)
- HSPA9 (heat shock protein family A (Hsp70) member 9)
- LPP (LIM domain containing preferred translocation partner in lipoma)
- SAMD4A (sterile alpha motif domain containing 4A)
- RBPJ (recombination signal binding protein for immunoglobulin kappa J region)
- NFKB2 (nuclear factor kappa B subunit 2)
- MSI2 (musashi RNA binding protein 2)
- OGA (O-GlcNAcase)
- TPM4 (tropomyosin 4)
- AMOTL2 (angiomotin like 2)
- HDGF (heparin binding growth factor)
- GLI2 (GLI family zinc finger 2)
- GBE1 (1,4-alpha-glucan branching enzyme 1)
- CENPF (centromere protein F)
- TGFBR3 (transforming growth factor beta receptor 3)
- RPS4Y1 (ribosomal protein S4 Y-linked 1)
- ENO1 (enolase 1)
- DYRK1A (dual specificity tyrosine phosphorylation regulated kinase 1A)
- SPTBN1 (spectrin beta, non-erythrocytic 1)
- CKAP5 (cytoskeleton associated protein 5)
- SSBP2 (single stranded DNA binding protein 2)
- FXR1 (FMR1 autosomal homolog 1)
- KDM6A (lysine demethylase 6A)
- DYNC1H1 (dynein cytoplasmic 1 heavy chain 1)
- ZMIZ1 (zinc finger MIZ-type containing 1)
- RPL13A (ribosomal protein L13a)
- TOP2A (DNA topoisomerase II alpha)
- NUMA1 (nuclear mitotic apparatus protein 1)
- ZNF608 (zinc finger protein 608)
- GSE1 (Gse1 coiled-coil protein)
- NUP58 (nucleoporin 58)
- HNRNPM (heterogeneous nuclear ribonucleoprotein M)
- DNAJC5 (DnaJ heat shock protein family (Hsp40) member C5)
- TBC1D22A (TBC1 domain family member 22A)
- EVI5 (ecotropic viral integration site 5)
- ZEB1 (zinc finger E-box binding homeobox 1)
- MYH9 (myosin heavy chain 9)
- FBLN2 (fibulin 2)
- PICALM (phosphatidylinositol binding clathrin assembly protein)
- PPP2R2A (protein phosphatase 2 regulatory subunit Balpha)
- DNAJC3 (DnaJ heat shock protein family (Hsp40) member C3)
- HOOK2 (hook microtubule tethering protein 2)
- CEP250 (centrosomal protein 250)
- PIWIL1 (piwi like RNA-mediated gene silencing 1)
- CSDE1 (cold shock domain containing E1)
- UNC13A (unc-13 homolog A)
- SEPTIN9 (septin 9)
- TPX2 (TPX2 microtubule nucleation factor)
- PER1 (period circadian regulator 1)
- INSIG2 (insulin induced gene 2)
- ADAR (adenosine deaminase RNA specific)
- NBAS (NBAS subunit of NRZ tethering complex)

Decreased expression (100):
GAPDH, PTMA, RPS6, SCD, ACTG1, S100A6, RPS23, RPL35A, PDE4D, FOXP1, RPLP2, TPT1, PFN1, EGFR, RPL12, RPL31, RPS8, CITED2, RPS19, ZBTB20, TXNRD1, RPL34, TMSB10, FTL, RPS13,
RPLP1, RPLP0, ZMYND8, B2M, NF1, RPS29, RPL9, TMEM41B, RPL7A, PRDX2, RPL36A, MT2A, RPL36, RPS25, RPS2, S100A4, BCAS3, PHF14, ENOX1, EIF2S2, GARS1, RPL23, ADNP, RPS14, RPS24,
S100A9, RPS5, HMGA1, TNFRSF11B, HLA-B, RPL26, IFI6, GLI3, CCNI, RPS16, OSMR, RPL28, RPS3, RPS12, DUSP6, RACK1, STAT1, RIGI, NFE2L2, HSPB1, RPL30, DIAPH2, PKM, RTN4, RPL32,
RPS21, ATF4, RPL37A, VDAC1, SERPINB1, AHI1, HDAC8, EIF4G3, S100A10, EIF1, WSB1, UGGT2, CYB5B, SPIDR, IFITM1, IMMP2L, ZFP36L1, RPS15, YWHAB, NACA, DOCK3, NKTR, VIM, TAPBP, PARP14
